Gene set: estradiol_human_endometrial cancer cells_GSE56946_ligand:221
Species: Homo sapiens
Database: Enrichr library Ligand Perturbations from GEO
Study: GSE56946
Set type: genes differentially expressed after treatment with a ligand
Resource: http://www.ncbi.nlm.nih.gov/geo/

Up-regulated or higher (314):
ZNF593, POLR2L, ADGRG1, SURF2, UXT, SLC16A3, ACTG1, MYL12A, MCM7, PPP1CA, COX4I1, PSME2, CHST14, GSTO1, CUTA, ECI1, MCM5, COPRS, MRPL54, UQCR10, EBP, TMEM205, HPS6, KRT8, IFRD2,
RPL13AP3, EIF4A3, HGS, TOR3A, COX14, RGS10, RPA3, TACSTD2, SEPTIN9, OVCA2, CCN1, MIEN1, ATP5F1E, AP2M1, SEC11A, FUS, SAMD11, RPS6P6, IRX3, EPB41L4A-AS1, MRPS12, MT1X, MCM3, TRMT112, EN2,
RPL11, COX7A2, DHRS3, PSMB1, NME2, CCDC97, SRPRB, PSMB6, DDX39A, TNFRSF12A, RPL37, RPS14, ATP6V0B, BAG1, PSMB7, MAT2A, C19orf48P, RPS15A, VPS25, S100A6, SMARCD3, NOP16, POLDIP2, AUP1, RPS3A,
IER5, CKB, RPL18, PIM3, IMP3, TSKU, AMOTL2, SRSF6, PAGR1, NDUFB9, POLR3H, RPS27A, NDUFS7, PHB2, SRF, MT1G, CCDC86, IER5L, LOC100130331, UQCRQ, PGAP4, IL1R2, RPL12, SRSF3, LOC644936,
ANAPC16, MT2A, THOP1, CXXC5, HSPBP1, DUS1L, EIF3D, ACTC1, ANAPC11, PRAG1, RNF126, MRPL21, C1orf122, EHD1, NHERF1, SULT1A2, POTEE, SF3B5, SLC7A5, RASL11A, RPS15, METRNL, RPL9, SRXN1, DYNLL2,
AHCY, NDUFA11, MANEAL, ELAC2, CEBPB, EEF1G, TXN, RPL36, PPIL1, POLR2G, RPL39, COA3, TADA3, RPL19P12, SLC48A1, B3GALT6, DYNC2I2, ZFYVE27, SNAPC2, GDF15, NOP53, RRP36, ATP5MC3, GPX1, DTYMK,
RNF7, RBM3, MED13L, LOC100505502, TMEM208, RPS29, CST6, PMPCA, MANF, TOMM22, RRS1, COX5A, TKT, EIF4A1, PRDM13, SLC25A3, TUBA3D, LRP3, RACK1, MRPL20, PSMD3, PRDX1, PUS1, KRT10, NDUFA6,
GPC1, COTL1, RPL27, RPL29, SND1, TRIM16L, ALG5, MRPL51, PSMB4, POTEF, FHL2, EMC7, ATP6V0C, MRPL14, TMEM184B, POMGNT2, MYH9, MT1A, NOP56, GADD45B, MT1F, NDUFB2, RPS8, UQCC5, UQCRC1,
PUF60, MT1B, RPS7, COX5B, VASN, CASC3, MT1L, COA4, TPM1, MT1H, NDUFB4, WDR6, MRPL15, ASNS, IFI27L2, TMEM106C, DOK7, EEF1B2, EIF1, TSPAN1, UBC, RPS4X, APRT, MRPS24, RPS12,
MCM2, RAB34, PSMA6, HYAL2, PRDX6, RPS13, RHOC, ISG15, SRSF7, CIRBP, BZW2, RPS24, RPS17, CAVIN1, NELFE, SREBF1, MARS1, RPL41, SNHG15, COX7C, H2AX, NDUFS8, CHPF2, MYL6, EMC10,
C1QBP, PFN1P2, EBNA1BP2, RPL38, RPS10P7, F8A1, RPL10A, TIMM13, PHLDA2, DUSP23, BYSL, RFXANK, ERH, SLC20A1, ODC1, EDN2, SMOC2, RPL24, DDX28, EMG1, ATP6V0A1, BTBD6, TIMM8B, PIM1, YIF1A,
FTH1, NXT1, NDUFA7, ACTB, RPS18, GRWD1, PPIAP30, ALYREF, PSMB5, MFN2, JUND, METTL1, RPL36A, WDR1, NDUFS6, HINT1, ZNHIT1, CITED4, RNASEH2C, ATP5PO, PPIF, ABHD11, CEBPD, RPL35A, NDUFA1,
DHCR7, RAB5IF, TOMM7, CABLES1, HMBS, FADD, MTCH1, NDUFAF8, MRPS18B, ITPK1, INHBB, RPL23, TNFAIP2, RPL30

Down-regulated or lower (286):
PRC1 PPP1R35 RPL37A HMGB1 HTATSF1 RPS28 LSM1 DVL1 TPI1P2 KNSTRN IFITM5 COPB2 UBE2S KLC3 CASKIN1 SDF2L1 TOP2B UTS2R H3-3B RAD54L HSPA4 CDKN2D CCT4 GAPDH FOXQ1
CSE1L SOD1 MZT2B SRP14 CENPF ANXA1 CCNB2 RCN2 COX6A2 FHIT RPL19 SEMA4C EIF3A ALDOA CTDSP1 NFE2L1 SNRPD3 GRIN2D CKS1B INAFM1 HEBP2 HNRNPA3 ARPC2 TROAP HDAC2
FAM89B PARD6G MRPS6 KPNA2 FANCG FSTL1 KTN1 PAIP2 HCN2 LINC00623 BMP8B CDC42EP5 RPA1 HOXB6 PABPC1 NPC2 ADM CLTC TXNIP PLK2 HMGB2 GPR153 REPIN1 NHSL3 RTRAF
SNRNP70 CYP51A1-AS1 HEBP1 HOXB9 LCE5A RPLP2 EPOP DRD4 CD63 HMGN1 PFKP FGF9 HNRNPA2B1 HNRNPC HCN4 ZFHX3 ATF4 VHL BASP1 GSTM3 PPP1R16A BRD8 FAM162A SELENOK LTA4H
NCAPD2 RBM10 LOC440461 SLC25A29 HMGN2P46 MIF PODXL ATP5IF1 DDIT4 PTGES3 MRPL34 HYPK PIMREG ARHGEF40 FKBP2 TUBA1C LDHA CTNNAL1 GPR150 NOL3 SELENOW MRPL41 STMN1 HSP90B1 CSRP2
RANBP1 DNM1P35 CKS2 DBI IFITM3 PTMA H3-3A RPS25 SLC2A14 HMGB3 LBX1 EIF3C H2AZ2 MVD PDIA6 MKNK2 RPL3 MPST SPAG5 AHSA1 PPDPF NPM3 ILRUN BRI3 ZNF579
ZFYVE21 SRGAP2 H3-4 DROSHA EIF4A2 GALR3 PGK1 MICU2 HNRNPA1 COASY HSP90AA1 PKN2 MRFAP1L1 RPS3 IGFBP2 CACNA1I UBALD2 CCNI PNRC1 TUBB4B DYNC1H1 EIF4G2 TPI1 WASH2P MED4
RPLP0P2 HSPE1 RPL36AL HNRNPM TRADD ANKK1 ISCA2 CEP131 HS2ST1 GAS5 ZDHHC20 MCCC1 SAP30 NIBAN2 F12 ID1 SPINT2 HOXA3 SSRP1 DDOST RPS2P32 PRR5 FADS2 RCOR2 ARL6IP1
USP9X TCEAL4 BNIP3 AP3D1 TRIM24 SMCO4 PLSCR3 SNHG32 EPCAM BCAM TCF3 SUGT1 CRTC1 RPS19 OAZ1 HAT1 LDHB MRFAP1 TFRC RPL10 PGRMC2 RPS27 TMEM121 RPL13A MGC10814
LBR SORL1 GLI4 NME3 ANXA2 TMEM158 RPL10L HNRNPA1L2 MRPL18 SEM1 THOC3 CCT2 PARP10 EIF3E EPRS1 ELOC H4C3 MARCKS GSTP1 TMX1 HSPB1 DNAJA1 JDP2 OIP5 HSPD1
MRPS34 HES7 FAM193B NUCLEOLIN MRPL19 H2AZ1 PARP1 SLC39A7 CDKN2C SLC35E4 CBX3 CTDSP2 KIF2C PHOX2A EMP1 NACA2 GPI RPL14 C19orf73 TARS1 SAT2 TRIB3 COX17 SP100 SLC38A1
PGM1 NCAPG UQCC3 RPS2 RPS6 LSM7 BBC3 PRKCZ NPM1 XYLT2 PTTG1
